Organism: Homo sapiens
Source: Harmonizome dataset LINCS L1000 CMAP CRISPR Knockout Consensus Signatures
Set type: gene perturbation
Association: gene-gene associations by differential expression of gene A following perturbation of gene B
Measurement: gene expression by L1000 assay

Increased expression (242):
CXCL8, GNAS, CHAC1, LCN2, S100A7, PI3, IFITM1, IKBKE, ATF3, AKR1B10, IFI27, ANXA1, CASP10, FABP4, SLPI, FABP7, DKK1, SPRR3, CD52, DNMT3A, AMIGO2, ERAP2, MOXD1, KLK10, PRAME,
RNASET2, MAL, ZDHHC6, PDZK1IP1, PEG10, NRN1, TNFAIP3, CEACAM5, HLA-B, ABLIM1, METRN, OAS1, MAGEA3, LY6D, AZGP1, TNNT1, LEF1, CLTB, SNCA, HSPA1A, ASS1, SNAI2, PLIN3, S100A10, OAS2,
GAPDH, DCN, MSX1, HOXB7, GALNT12, CSGALNACT1, MBOAT7, CCNA2, PLAAT3, RPL36, POLR2D, LGALS3BP, SELL, ATP6V1D, ECM1, CLEC2B, NIBAN1, LGALS13, CCNG1, PMEPA1, RARRES1, CXCL1, CFI, ISG15, ATP10B,
CEACAM7, JUNB, TM4SF1, KRT8, MAP2K6, DUOX2, HS2ST1, VLDLR, ISG20, NPEPL1, CXCL5, KLK13, CLIC5, NEDD9, PLAUR, LXN, H2BC5, SPRR2B, KRT13, GYPC, SLC39A8, DHRS2, RGS10, FXYD5, EDN3,
GPM6B, IL1R2, IFITM3, PTCH1, IFI16, LAMC2, RHCG, GIMAP4, CADM1, S100A8, PADI2, DEFB4A, MMP12, IFI6, GUSBP3, TNFSF10, GREM1, FOLR1, MYO1C, CEMIP, DEFB1, SCGB2A1, PITX3, GAS1, CD53,
ATP6V0E1, STAT3, FABP5, COL5A2, PARP4, PRKAR2B, TRIM16, TSPAN8, PHF11, SCG5, SLC38A1, CD9, BEX4, DHRS9, SORD, CTSS, RNF167, F2RL1, SFRP4, TMED9, IFIT3, KYNU, LYN, ARHGAP15, ENPP1,
ADIRF, HACD1, FXYD3, HLA-A, IFI44, KRT19, TP53I3, IL17RB, H2AC6, HBB, GBP2, CD55, TYRP1, KRT6A, PDLIM3, LAMA3, KRT7, IFITM2, SLC38A2, ADGRE5, NVL, ARPC3, PAN2, FN1, GCNT3,
ESR1, SLN, CHST15, IL2RG, ACP6, G0S2, KLK11, RND3, GPRC5A, LCP1, TCN1, CSRP3, LIF, AMOTL2, FCGR3B, TM6SF1, PDGFRA, SP110, MYD88, CFB, GPA33, ARHGEF3, EGFL6, WASL, MIR22HG,
EEIG1, CST1, CX3CR1, B2M, CCNG2, SLC35G2, PIP4K2A, TNFSF4, DNAJC12, CTSB, MX1, SPINK5, EVI2A, CLDN3, TAGLN, PPARG, RTCA, HSPA2, POPDC3, RALB, MREG, SH3GLB1, CDKN1A, ADPRM, PRKCA,
OAS3, CKM, ALDH1A3, TSPAN4, ANO10, S100A12, SELPLG, RARRES2, STEAP1, VAMP8, MICB, TPPP3, THBS1, CSTB, CXADR, TMEM126B, SPRR1B

Decreased expression (229):
SSBP2, SPRED2, CXCL9, CCL19, HMGCS1, VCAM1, CLU, ANPEP, CA2, FIS1, MAP7, DPYSL2, TOX3, TIMP3, ENPP2, DCLK1, AHR, CXCL14, CXCL13, TMT1A, PTK2, RNASE1, ARHGAP29, PPP1R3C, SLC3A1,
GAREM1, FGFR3, NNMT, RPS5, TBC1D9, CHEK2, BASP1, MMP9, PXDC1, SCGB1D2, TM9SF3, SDC2, AGTR1, STK26, COMP, DSE, CLIC2, CP, GUCY1A1, ZBTB18, PLEKHF2, CPE, SDC4, FASN, LGR4,
DNAJA3, PAK1, SRC, PDZK1, COL4A3, ADGRF5, CYB5A, CPS1, EFHD1, BAD, ADCY9, PLPP3, NPY1R, MAOA, IRX5, TSPAN12, PDGFC, BCAT2, NFATC3, LPCAT1, LTF, ZNF395, AUTS2, XPO7, LY6E,
RIN2, ELN, FBL, ZNF423, FAM13A, UBE2S, LIG1, SPARC, CYP4B1, CDH11, LIMCH1, ARNT2, TENT4A, AQP1, DNMT1, PRMT1, SIX2, SNX11, RGS5, EIF1AY, LDOC1, GUCY1B1, IDO1, MTCL1, ALCAM,
HMGB3, INSIG1, HMGB2, HOXC10, GNAQ, DPT, GPI, SLC39A6, IMPDH2, SLBP, NXN, SETBP1, FARP1, FRY, BLNK, TXLNA, CTBP2, GNA11, PLK1, FERMT2, RGS13, GNG11, SLA, CRIP2, SEMA6A,
KIAA0930, COXFA4L2, CRIM1, CLEC10A, KCTD12, KCNE4, VEGFA, SCGB2A2, SPRY2, PLXNA1, CD81, DKFZP586I1420, DHCR7, SLC29A1, CBX5, SGCE, NBEA, RUVBL2, NELL1, KRAS, CPB1, GPRC5C, ALOX5AP, ZBTB20, HIC2,
PAPSS2, MMP1, CYP2C8, TMPRSS4, SERPINA3, NFIB, CDKN2C, PLXNB2, RBBP8, FST, SEPTIN10, MAP4K3, CTBP1, ORC1, SLCO4C1, ECHDC3, ERBB4, MXRA7, ADAM28, TOM1L1, BANK1, GCLC, MACROD1, RNF115, RAB20,
BICC1, PTPN13, TEX30, ADAM9, THBD, POSTN, BBOX1, TSPAN13, TUBB2A, GBA1LP, LEPR, PAXIP1, RAB38, PON3, LRP2, TRMT112, FEN1, CALD1, CYP1B1, TCF4, CLEC3B, PMP22, GPX3, COBLL1, RNF19B,
TXNIP, ARHGEF10, PPP1R14B, HPN, TNFAIP6, TGFBR2, ITIH3, CYP2B6, PLXNB1, TCTN3, CEP55, SERPINF1, MN1, PBX3, NANOG, ENO2, HAL, PON1, KCTD3, NTS, ALDH1A1, AOX1, PTGER4, LDLRAD4, ADH1B,
AKR1C3, HMGN5, TNIK, NME4

Gene list: PSG4
pregnancy specific beta-1-glycoprotein 4 (NCBI Entrez Gene Database, 5672)
Link: https://ncbi.nlm.nih.gov/gene/5672
